Organism: Mus musculus
Source: Enrichr library RNAseq Automatic GEO Signatures Mouse
Set type: genes differentially expressed between conditions of a GEO RNA-seq study

Up-regulated or higher (250):
Cited1, Samd1, Tle3, Plpp5, Champ1, Unc45a, Pttg1ip, Gm15427, Atp7b, Pls3, Ctxn1, Zfp90, Kcnh2, Zc3h18, Exoc8, Gtf2i, Pdgfd, Arsb, Dnajb1, Leprotl1, Fnta, Tango6, Zyx, Naf1, Cog8,
Plekhg2, Cnot1, Rbm34, Aprt, Arhgef18, Bcar1, Wdr5, Ciapin1, Tm2d2, Nfatc3, Septin9, Slc7a6, Mmaa, Fhod1, Zswim4, Tcf25, Haus8, Mau2, Itfg1, Vps35, Nacc1, Eif2b1, Sri, Mfhas1, Cyb5b,
Upf3a, Gpt2, Noct, 2310022B05Rik, Pla2g15, Zfp866, Zdhhc2, Sntb2, Serping1, Thap11, Cnep1r1, Luzp1, Smarca5, Lpgat1, Rspry1, Tfap2a, Akt2, Fbxo25, Ints10, Pgls, Plekho1, Upf1, Eno3, Clptm1, Vps35l,
Rnf166, Stat3, Bche, Erlin2, Snrpn, Pnpla6, Prkag1, Cenpt, Dda1, Cited2, Ranbp10, Nup133, Terf2, Plagl1, Agpat5, Tuba1a, Map1lc3b, Evi5l, Lamp1, Med26, Mgrn1, Ctc1, Abhd4, Uba52, Cmtm3,
Akr1a1, Lamp2, Gpat4, Nsmce1, Sf3b3, Ndn, Tti2, Cdkn2aip, Spcs3, Selenon, Mxd4, Amfr, Map2k7, Pcid2, Kdelr1, Cdc16, Ier2, Gpx8, Elmod2, Rad23a, Fto, Nectin1, Gm6483, Zfp1, Plscr3,
Pcdhga3, Actn1, Rfwd3, Naxd, Nsd3, Sec61a1, Yju2b, Colgalt1, Plin3, Vps51, Casp3, Cdc42bpb, Vcp, Cand2, Map1s, Gnpat, Kars1, Pard3, Ist1, Ssbp3, Babam1, Ciao2b, Dnaja2, Slc9d1, Arhgdia,
Hmox1, Aars1, Lonp2, Mbtps1, Xab2, Tram2, Vdac3, Fam32a, Lipo3, Alg11, Zfp125, Nutf2-ps1, Ddx49, Cnot7, Nisch, Xkr5, Got2, Ap1g1, Asah1, Ash2l, Cope, Lsm4, Wwc2, Crlf2, Caskin2,
Cpxm1, Ndufa13, Slc7a6os, Nfat5, Rex1bd, Spns2, Hmgb2, Coq9, Cfap20, Farsa, Phlpp2, Cherp, Nab2, Zfp423, Plod1, Sin3b, Wdr1, Cfap97, Tent4b, Trappc11, Vps4a, Mrps31, Cyld, Gab1, Usp11,
Nob1, Stxbp2, Prmt7, Zfp821, Ifit2, Map10, Cox4i1, Slc35e1, Dhx38, Dhps, Gatad2a, Gins2, Zcchc3, Tusc3, Vps9d1, Tcn2, Ogfod1, Slc27a3, Get3, Vsir, Adprh, Shcbp1, Nnat, Orc6, Slc25a4,
Ctdsp2, Trir, Myo9b, Vps36, Slc12a4, Fat1, Atp13a1, Siah1a, N4bp1, Saraf, Edc4, Cog4, Zfp771, Znrf1, Eri1, Zfp358, Psmd7, F11r, Rab8a, Pskh1, Utp4, Traf4, Pfn1, Ppp2cb, Use1

Down-regulated or lower (250):
Chek2, Dpp6, Otx1, Tcfl5, Nkd2, Rhox5, Klf2, Obox4-ps27, Jade1, Zbtb7b, Cbx7, Sdad1, Igfbp2, Rtn4rl2, Aldh2, Rin1, Tfcp2l1, Bspry, Il17rd, H3c3, Nr5a2, Prkg2, Tnfrsf22, Gabra4, Tex101,
Nkrf, Msh6, Taf15, AU018091, L1td1, Slc35f2, Bicdl1, Trit1, Myc, Zscan4f, Esx1, Tac1, Dmrt1, CAAA01093181.2, Upp1, Chn2, Bcl2l14, Trib2, Gm2381, Ybx2, Wif1, Lrp8, Mep1b, Filip1, Ftsj3,
C77370, Cd59b, Epb41l4a, Wnt8b, Rbmxl2, Ctnnal1, Pramel19, Mtap, Kbtbd11, Foxd2, Arrdc4, Nav1, Alyreffm13, Akap17b, Baz1a, Crocc2, Dppa2, Spry1, Larp1b, Aifm2, Zfp998, Zfp980, Cep152, Enc1, Celf5,
Pou5f1, Plcb1, Usp1, Trak1, Tcstv1b, Alyreffm14, Otop3, Apoc1, Lyar, Tcte2, Nopchap1, Tril, Tuba4a, Gdf7, Myh14, 1700048O20Rik, Adarb2, Ace, Fabp7, Zfp365, Prkcg, Stra8, Pcdh17, Cfap298, Eif1ad7,
Zfp978, Mybbp1a, Ca12, Tex19.1, Gpbp1l1, Zfp981, Ryr1, Aox3, Syt7, Glt1d1, Pdha1, Tmem72, Zfp534, Gtsf1l, Atp1a3, Hormad1, Ccdc7b, Celf4, Epha3, Cnpy1, Etv5, Htra1, Ak4, Mthfd1, Dtx1,
Dmrta1, Vill, Gm14391, Nefm, Fam110b, Cmah, Sox14, Ubash3a, Gpatch4, Dnah10, Zfp296, Usp17le, Hspb1, H2-Q6, En2, Emilin3, 2900026A02Rik, H2-Eb1, Rbm11, Adam23, Synm, Frem2, Rab11fip2, Ldhb, Ddn,
Ttc39b, Galnt12, GM42641, Twnk, Aire, Fgfbp1, Utf1, Nlrp12, Emx2, Nanog, Arhgap30, Atp6v0a4, Zfp503, Khdc3, Adipor2, Arx, Pacsin1, Hk1, Dkc1, Zic1, Nedd4l, Dmrt3, Uck2, Ovgp1, Pramel13,
Camta1, Ubr5, Prdm16, Tuba3a, Pim1, Rex2, Fam81a, Zfy1, Spaar, Wdr12, Zfp600, Dnmt3l, Arid3c, TMEM28, Pdss1, Icam1, Adhfe1, Esrrb, Ddx21, Cldn4, 2510009E07Rik, BC024139, Ucp2, Prps1, Zfp997,
Pax8, Rassf2, Adgrb2, Sncb, Apln, Zscan4e, Dmtn, Vsx2, Ctbp2, Hnrnph3, Uvssa, Alpl, Gli3, Tmem132c, Pim2, Rimkla, Trps1, Tab2, Galnt18, Gsta4, Tfap2c, Pax7, Sun1, Dnai4, Pnma5,
Tdrd12, Asic1, Hrk, Pcsk6, Zc3h7a, Pax5, Rif1, Barhl2, Fam98c, Bend5, Zic4, Klf9, Tcstv2b, Obox4-ps28, Arl14epl, Epha7, Jag2, Chchd10, Pde3b, Dnase1, Wfikkn1, Samd5, Syngap1, Zfp42, Rbmx

Gene set: Ebs Hwdr5Irescue Wdr5 T12H GSE116155 2
Study: GSE116155
